Organism: Homo sapiens
Source: ChEA3 benchmark signatures
Content: genes that go down after a single transcription factor is knocked out, knocked down or overexpressed (GEO study)

Genes (233):
B9D1, PROKR1, ASB7, REEP6, RORC, PGM2, NAPEPLD, ETV5, GSTM5, ALDH18A1, CENPP, SLC10A4, AP5M1, KYAT3, TMED9, CIART, CHEK2, ROPN1L, NNMT, PEX19, RBM47, RPS19, CDCA5, ZCWPW1, GSTM1,
PKP2, PDK1, GBE1, ACAA2, TMPRSS11E, IL33R, MELK, NR1H5P, HOMER1, NADK2, EFNA3, FFAR4, ALDOC, DNAJC22, CCDC18, TDG, CCL17, IGHM, PDCD4, CD109, MSMO1, TMEM97, DDIT4, NEK1, TPMT,
VEGFA, SNORD35A, EIF1B, CLYBL, SNX1, PFKM, INPP5J, TBC1D8B, KCNE3, DARS2, SLC6A9, RNASEH2C, HOXB13, ARHGAP18, ME2, KRT4, B4GALT3, TBL2, SLC2A1, PBK, FAM162A, RDH11, CAVIN3, CHRDL2, GSTA4,
ACP6, SGCB, DAPP1, GRHPR, TXNIP, PFKL, BIVM, LARS1, DPYSL5, KCTD17, GNG2, CYP2S1, WDR76, CDC14B, PDK2, KBTBD4, KDM7A, ASL, ZFYVE9, PTGR1, IFT56, PIMREG, TMEM100, AP1S3, HIF3A,
CDK19, CLDN10, MPST, NEDD9, WDR54, BBS9, IDH1, IFT80, EDA2R, LDLR, RNF5, CDCA3, FAH, DPF1, BUB1, JARID2, GTF2E2, RORA, IDS, TUBB2B, MBLAC2, MR1, PRXL2C, BOD1, PRIM1,
HERPUD1, PDK3, BCAT1, PRKAR2B, SFXN4, RAB39B, CDKL5, SGTB, ELMO1, BBS4, ARL10, TPH1, PYCR1, FDPS, LBH, CAPN5, SLC7A11, SIAE, SNORD58B, LPIN1, ARHGAP29, STING1, HMGCS1, JUP, RAB27A,
ACSL3, MAPRE2, SNORA2C, PTGS1, ELOVL6, ADAMTS9, IDI1, PLAG1, SORBS3, CYP39A1, DCPS, ATG4C, CYP51A1, MCCC2, ERO1A, FAM117B, EGR2, PRKRA, SNORD118, PJVK, ALDH1L2, FBXL20, DGKA, GPT2, H1-0,
PSAT1, SMTNL2, PLOD2, ASNS, CDKN1A, DHRS7, CENPT, SELENBP1, EFNA1, TSPAN1, RNF125, NUCB2, SKA3, MIR15A, INSIG1, SCRN3, PFKP, YPEL2, SESN3, CDC42EP5, MTHFD1L, H2BP2, H2AC4, BCAT2, ZCCHC24,
NDRG2, TCP11L2, ERBB3, ZBTB8B, EGLN1, KNL1, BNIP3, PCK2, NQO2, SLC37A4, AGTR1, MSRB2, HEXIM2, SCP2, NCAPH, SPIDR, TMEM45B, PLCD1, ACOT2, EGR1, MRPS27, REEP4, MTERF2, NICN1, CCNG2,
ELF3, MED27, CHAC1, IPO11, FAM13A, IGFBP5, CMBL, TBC1D7

Experiment: IRF9 OE HUMAN GSE50002 CREEDSID GENE 1656 DOWN
